Organism: Homo sapiens
Source: Enrichr library LINCS L1000 Chem Pert
Set type: genes differentially expressed after treatment with a drug or compound
Resource: https://clue.io/

Up-regulated or higher (32):
AGL, SEC63, CCL17, GBE1, SOX11, ARHGDIA, LTA, KIF22, MTCL1, CACNA1D, ACOX3, ASAP2, NRSN2, CLPX, PYGL, GAR1, NAXD, DSG2, GNB5, CREB3L1, EPHA3, WDR83OS, CENPM, TMEM109, GGA1,
NALF2, HNRNPH2, ERBB3, CCKBR, PTPN21, ATP9A, BATF

Down-regulated or lower (41):
- ID3 (inhibitor of DNA binding 3)
- IDS (iduronate 2-sulfatase)
- IFNA2 (interferon alpha 2)
- IL13RA1 (interleukin 13 receptor subunit alpha 1)
- CALHM2 (calcium homeostasis modulator family member 2)
- EIF2B3 (eukaryotic translation initiation factor 2B subunit gamma)
- DHRS2 (dehydrogenase/reductase 2)
- ACKR4 (atypical chemokine receptor 4)
- MYO1F (myosin IF)
- LHFPL6 (LHFPL tetraspan subfamily member 6)
- ITGA10 (integrin subunit alpha 10)
- RAB11FIP2 (RAB11 family interacting protein 2)
- HHEX (hematopoietically expressed homeobox)
- DPYD (dihydropyrimidine dehydrogenase)
- ID4 (inhibitor of DNA binding 4)
- PSMC6 (proteasome 26S subunit, ATPase 6)
- CDK10 (cyclin dependent kinase 10)
- KIR3DL1 (killer cell immunoglobulin like receptor, three Ig domains and long cytoplasmic tail 1)
- CDH6 (cadherin 6)
- NR0B2 (nuclear receptor subfamily 0 group B member 2)
- C6orf62 (chromosome 6 open reading frame 62)
- NRG1 (neuregulin 1)
- CTNNA1 (catenin alpha 1)
- NTRK2 (neurotrophic receptor tyrosine kinase 2)
- KATNA1 (katanin catalytic subunit A1)
- BCL7A (BAF chromatin remodeling complex subunit BCL7A)
- ITGA1 (integrin subunit alpha 1)
- TMEM161A (transmembrane protein 161A)
- HTR3A (5-hydroxytryptamine receptor 3A)
- CTNND1 (catenin delta 1)
- CDC42BPA (CDC42 binding protein kinase alpha)
- ARSD (arylsulfatase D)
- MBNL1 (muscleblind like splicing regulator 1)
- CTTN (cortactin)
- ACTL7A (actin like 7A)
- ADK (adenosine kinase)
- CNOT4 (CCR4-NOT transcription complex subunit 4)
- CACNA1I (calcium voltage-gated channel subunit alpha1 I)
- NR0B1 (nuclear receptor subfamily 0 group B member 1)
- COL4A3 (collagen type IV alpha 3 chain)
- MTERF3 (mitochondrial transcription termination factor 3)

Gene set: CPC017 HEPG2 6H-clozapine-10.0
